LJP009 A375 24H-dasatinib-0.12
Homo sapiens, Enrichr library LINCS L1000 Chem Pert

Set type: genes differentially expressed after treatment with a drug or compound
Resource: https://clue.io/

Up-regulated or higher (76):
A2M ABCG1 ABHD2 ALDOA APOD BAMBI BBLN BEX4 CDIPT CEBPB CEMIP2 CHI3L1 COLEC12 CP CSRP1 CYBA DAB2 DDX17 DYNLT3 E2F2 EFNB2 ENO2 ERBB3 ETV1 FXYD3
FZD7 GAGE3 GBP2 GLG1 GOLGA8A GOLGA8B GPRC5A GREM1 GSN GSPT2 HLA-DQA1 HMG20B IGFBP3 ITPRID2 KCNN4 KRT17 LEF1 LGALS3BP MAGEA12 MAGEA3 MAGEA6 MANSC1 MEF2C MINDY1 MVP
NNMT NPAS2 NR4A2 NRIP1 OXTR PLEKHA5 PRAF2 RCAN1 RETREG1 RSRP1 RUNX1 SCGB2A2 SCUBE2 SERPINA3 SLC20A1 SLC6A8 SULT1A1 TF TIMP3 TNC TPP1 UCP2 USP22 WDR45 WNT5A
XIST

Down-regulated or lower (47):
AK4, ANXA3, ARL4C, AUTS2, BIRC5, CCNB2, CDC20, CENPU, CKS1B, COL18A1, DCK, DCN, ELANE, ELAVL1, EPHA3, FGFR3, FOSL1, GALNT3, GATM, GSTA1, IGFBP7, LAPTM4B, LOC100505650, MAL, MATN2,
MELK, NDC80, ODC1, PBK, PLBD1, POLE2, PPIC, PTGDS, S100A10, S100A2, SERPINB2, SFRP4, SMC4, SNRPB, SPARCL1, STMN1, TACSTD2, TYMS, UCHL1, USP1, YKT6, ZFP36L1
